# myb 20142358 double pos tcrahomoneg thymocytes lof mouse gpl1261 gse19528

Organism: Mus musculus
Source: Enrichr library TF-LOF Expression from GEO
Set type: genes differentially expressed after knockdown, knockout, mutation or overexpression of the named gene
Resource: http://www.ncbi.nlm.nih.gov/geo/

Up-regulated or higher (141):
Il17ra, Pten, Setd4, Sdc1, Rnf157, A930003A15Rik, Ccser1, Eef2, Arpp21, Kif27, Prps2, Ttll12, Hcfc1r1, Cyp3a41b, Slc25a4, Anapc11, Ccr7, Pafah1b2, Gtf2h4, Xpot, Mbtd1, Lca5, Pcgf1, H13, Fkbp1a,
Arl4c, Snap47, Rnf146, Ypel2, Ifi35, Ltb, Stat5a, Nek6, Tgif2, Fcho1, Rpl31, Tsr1, Pip5k1b, Slamf6, Fndc3b, Hibadh, Tagap1, Ssh2, Bcl6, Nrip1, Ppp1r3b, Lig4, Zmym1, LOC100504952, Armcx1,
Eeig1, Grk6, Fam216a, Iffo2, LOC100504120, Trat1, 1700097N02Rik, Ndufs2, Gpx4, Rps21, Ankrd27, Endou, Glcci1, Rrp1b, 9430022A06Rik, Fbxw21, Gbp8, Cnot2, Tbc1d22a, Slc6a19, Cotl1, Casp6, Sgk1, Rps18-ps6, Piezo1,
Xpc, Dgke, Dhcr7, Hnrnph1, Prep, Ralgds, Xrcc5, Cxcr4, Btbd8, Foxo1, Cbl, Diaph2, 4933439C10Rik, Dnah8, Pfas, Gpr171, Gas5, Ppib, Dhrs3, Fosl2, Pitpnc1, Entr1, Dbp, Camk4, Crispld2,
Nfatc3, Atp1b3, Slamf1, C1qbp, Dgcr6, Emc10, Nfkbia, Tanc1, Rpl13a, Smim8, Fdx1, Narf, Itpr1, Csnk1e, Gphr, Trub1, Gm11944, Trav3-3, Ipo11, Zfp383, Pax7, BC004004, Srsf7, Rpl28, Selplg,
Nebl, Sytl3, Ndrg1, Adam12, Card6, AU015619, Dnajb4, Kcna3, Rpl36, Map3k8, Dgkz, Tasp1, Cxxc1, Glt8d2, Stard3, Tnfaip1

Study: GSE19528
